Organism: Homo sapiens
Source: Enrichr library LINCS L1000 Chem Pert
Set type: genes differentially expressed after treatment with a drug or compound
Resource: https://clue.io/

Up-regulated or higher (170):
DGCR11 NCR3 PODNL1 ALDOC PMP22 ITPR1 STIMATE AAK1 POU5F1P4 DDX18 ST3GAL6 HDGFL3 FNBP1 PLCE1 AKAP8L KLHL21 PCGF2 BHMT KAT7 PAX4 SORBS3 GCLC HSP90B1 UTP14A CDK10
CD44 GLO1 HIGD1B ECM1 LAP3 NREP PTK2B DTL CEP104 BTBD7 CACNG5 NR0B2 KIRREL1 MT1G AURKA ZC3H7B TSPOAP1 ADARB1 JPT2 FLT1 FBXL12 AK2 SMC1A ATG13 CEP57
ACO2 RHOV PRY MAP2K2 MELK DVL1 MTMR7 TMEM258 HIGD2A CYLD MIA2 IMPG1 ATP5PF HNRNPM HDC NR0B1 GRN REG1CP BCLAF1 DMP1 TBC1D1 ARHGAP12 DSG2 EPS8 RPP38
ENSA CEP76 ABCC6 ANXA2P1 PHGDH RC3H2 TLCD3A CEP68 COPZ2 NOTCH1 PPCDC KDM4B NPBWR2 GLP2R CTSS LMX1B CTBP1 KATNA1 AMZ2 PSMA2 HOMER2 CLIP1 AKAP9 GTF2H3 AMT
CD4 PCLAF EDA KHDRBS3 ARL4C DUSP5 OR10H2 CAPRIN1 SYNGR3 GUCY1B1 CPD HSPH1 HNF4G CENPC EML3 CNTN1 FZR1 MEIS3P1 C2orf68 CLU CCL25 MAP3K7CL IRS4 PSMB8 PMPCA
BIRC2 VAMP2 CASP5 POLG2 ZNF586 ECEL1 GPR107 DICER1 UBE3B HTATSF1 C5 RITA1 ARL6IP1 NR2F6 FOXC2 CALM3 BSPRY FLNA CCR3 FLJ42627 ALDH3A2 CCND3 PNLIPRP2 APOE TANK
ATP2A3 IGHM CLDN7 IFNGR1 RARB SUB1 NBR1 KIF5C PARD3 NRG1 AASS PTN KIR2DS5 TRIM13 CACNG4 RAD50 XPNPEP2 ITGB3 CHD8 ADCY2

Down-regulated or lower (123):
ABCE1, ABCG1, ACAT1, ACSBG1, ACTR5, ADAM17, ADAMTS7, ADI1, AK2, AKR7A2, ALDH9A1, ALDOA, AMBN, AOAH, ARHGAP26, ARHGAP33, ARHGAP35, ARID1A, ARID5B, ARL6IP4, ASB1, ATF7IP, ATP2B1, AURKA, BLMH,
BLOC1S1, BMP8B, BNIP3L, BUB1, CA4, CALM1, CALU, CCL18, CCN2, CCNK, CCT3, CD300A, CD4, CDC14A, CDC27, CDC42BPA, CDK6, CHN2, CHST3, CLDN11, CLEC1B, CLINT1, CLN3, CLN5, CLOCK,
CNOT4, COCH, CPNE6, CREBBP, CRYZL1, CSNK2A1, CSPG4, CTSD, CTSE, DAXX, DCAF8, DDX11, DEGS1, DTX2, DUSP4, DYNLL1, EGFR, EHBP1, EHD2, ENOPH1, ERLIN2, ERVMER34-1, FERMT2, FXYD6, GBE1,
GJD2, GLRX, GNAS, GTF2E2, H2BC8, HAMP, HAND2, HBB, HDAC6, HESX1, HOXD10, HROB, HTR3A, IL17RC, JAG2, JMJD6, LSR, MTCL1, NRSN2, NRTN, NSUN7, OR1D2, OR7C1, OXCT1, PCM1,
PDE4DIP, PIK3R4, PLEKHH3, PLXNA1, PTPRA, RAI14, RALA, RASA1, RRN3, SIRAL2, SMNDC1, SNHG20, SSTR3, STAT5B, TEAD3, TM4SF1, TMEM109, TMT1A, TP53BP1, USP1, ZNF783, ZNHIT2, ZNHIT6

Gene set: CPC006 HCC515 6H-mw-ras12-10.0
